Organism: Homo sapiens
Source: Enrichr library LINCS L1000 Chem Pert Consensus Sigs
Set type: genes differentially expressed after treatment with a drug or compound
Resource: https://maayanlab.cloud/sigcom-lincs/#/Download

Up-regulated or higher (243):
ACAT2, ACOT9, ADAT1, ADGRG6, ADIRF, AHNAK2, AK4, ALCAM, ALDH3B2, ALDOB, ALOX5AP, ANK3, ANO10, ANXA1, APOC2, AREG, ARG1, ARHGAP32, ASNS, ASPH, ATF3, ATF4, ATP1A1, ATRAID, BAMBI,
BEX3, BST1, BTG3, CACNB2, CALB1, CARMIL1, CBS, CCDC90B, CCNB1IP1, CD200, CD69, CHAC1, CHPT1, CKAP4, CLCA1, CLCN3, CLDN8, CNR1, COMMD10, CRABP1, CRYL1, CRYZL1, CSGALNACT1, CSGALNACT2, CTH,
CXADR, CXCL8, DAXX, DDIT4, DEFA5, DEFB1, DHRS3, DHRS9, DKK3, DNPH1, DOK5, DSP, EIF4EBP1, EML2, EMP1, ENPP4, EREG, ERLIN2, F12, F2RL1, FABP1, FAM131A, FAR2, FKBP10, FKBP1B,
FKBP5, FLG, FLOT1, FOS, FOSL2, GABBR1, GALNT12, GDF15, GGCT, GGH, GJA1, GMDS, GMFB, GOLGA8A, GPER1, GPR183, GRAMD2B, GRB7, GREM1, GRIA2, GSTO1, GTF2H4, GTPBP2, HACD1, HAUS4,
HEPH, HERPUD1, HIGD1A, HLTF, HMGCS2, HSPA13, HTATIP2, ICA1, IKZF1, IRS2, ITM2A, JCHAIN, KRT19, KYAT3, LSM2, LTA4H, LZTS3, MAP2K5, MAP4K4, MAPKAPK5, MCUB, ME2, MFAP5, MICA, MMD,
MMP12, MMP8, MOCOS, MRPL48, MRPS16, MS4A3, MS4A4A, MT1HL1, MT1X, MTHFD2, MTMR11, NAP1L3, NDN, NEBL, NEK3, NELFE, NIPSNAP1, NIPSNAP2, NME4, NTS, OLFM4, PADI2, PAK1, PCK2, PCP4,
PDE1A, PDE4B, PGAP3, PHGDH, PHYH, PID1, PKIG, PLAT, PLBD1, PLCB1, PLGRKT, PLIN2, PLP1, PLS1, PLSCR4, PMEL, PNKP, POSTN, PRAME, PRKACB, PRKCA, PRKCH, PSAT1, PTP4A1, PTPRD,
PTX3, PYCR1, RAB25, RARRES1, RCAN1, RGS4, RHOT1, RPL36, RPS6KA2, RRAS, RSL24D1, RUBCNL, S100A12, S100P, SATB2, SCD5, SCYL3, SEC23A, SEPHS1, SERINC5, SERPINB1, SERPINB2, SERPINI1, SHMT2, SINHCAF,
SLC19A2, SLC25A37, SLC7A1, SLC7A11, SLC7A5, SRGN, SRPK1, SRPX2, ST3GAL5, STAR, STOM, SUPT3H, SV2A, TACSTD2, TCEA1, TCFL5, TCIM, TEK, TF, TGIF1, THBD, THBS2, TM4SF1, TMEM158, TNC,
TOM1L1, TP53I3, TPD52L1, TRIB3, TSPO, TUBB2A, TYRP1, VAT1, VAV3, VCAN, VLDLR, VSNL1, WWOX, XBP1, XPOT, ZEB2, ZIC1, ZMYM2

Down-regulated or lower (250):
UTP3, DNAJA3, TPPP3, TIMP3, ZFHX4, PLD3, EGR1, RAP2A, PEG10, CDC20, KIF3A, C2CD5, DBI, COL2A1, ING3, ATG101, CHIC2, LTB, NSDHL, CNPY3, CKS2, HELLS, NR2F2, RUNX3, LRRC15,
FAM13A, NEFH, UPF1, COQ8A, WFS1, PTP4A3, CCNG2, DAPK1, GZMB, JMJD6, ADRM1, CREB1, TIMM22, BRD4, SCAF11, PTGDS, EFHD1, SLC35D1, SRC, RPS6KA5, ATP7A, CA9, CTSC, POLR2J, MYBL1,
NPRL2, CLIP2, RCBTB2, LSR, MXD4, SLC25A46, RAB8A, POLR2B, EDNRA, DYRK3, MUC5B, EIF1AY, CXCL13, DNTTIP2, HMGN3, ATF5, TEAD1, PPP4R3A, PPP5C, NRIP1, AKAP9, CCL19, IQCE, ITGB4, ST6GALNAC2,
FHOD3, LPIN1, SULT1A1, CLU, IL27RA, RETREG1, TMSB15A, HSPB8, KMT5B, NVL, REEP1, SH3TC1, HOXC10, ADGRE5, GRWD1, BUD23, LGALS3BP, SOCS1, TUBB4B, COL4A2, CUL1, LZTFL1, SLC2A1, SPP1, EFNB2,
ISG15, GEM, KPNA2, ANO1, LGALS2, ADGRA3, WASL, NFATC3, CASP3, NAPA, RRAD, MFAP4, DYNC1LI2, MSMB, IARS2, GLB1L2, EXPH5, HSPA1A, RRS1, CHERP, SIRT3, ENC1, LBH, MRPS2, MMP9,
DNAJA1, EFR3A, SLAMF1, DENND1B, RFTN1, BAZ2A, SPRED2, PDGFC, PSMC2, PCMTD2, CX3CR1, PIK3R3, SPARCL1, HLA-DPA1, GTSE1, ATP6V0D1, NPIPB3, IFI44L, LPAR2, SLC6A8, C3, ARID1A, ADRA2A, ADGRE2, CLIC2,
KMT2A, TMC5, CNNM3, LAMA3, PLXNB2, TEX10, ANGPT1, C1QA, SLC4A2, NIPBL, TSC2, CSF2RB, MYLK, VNN1, CADM1, RASA4, HSPA8, STK10, MCM7, IL13RA2, PAPOLA, STEAP3, SLC25A1, TNIP1, RAB36,
TENT4A, RARRES2, CTNS, KLF11, MTCL1, FBN2, CGA, EIF4G1, YTHDF1, CRYBG1, PLAAT3, ALOX15B, MECP2, TGFB1, GUCY1A1, RXRA, RGS16, MEPCE, ZBED1, KLK10, NR1D2, SLC2A6, ENPP2, VWF, ASXL1,
NUSAP1, PTHLH, PAFAH1B1, LY6E, GAS2, CBX1, LIMA1, AEBP1, IGF1, MARCKS, TBC1D2B, KLK11, TXLNA, PTN, BTG1, FGFR1, TEX261, IPO13, BTK, TBC1D9, MTRR, NDE1, LAP3, NXN, GRK5,
BCAP31, KLHL21, PLXNA2, DNAJC2, PCYOX1, LPCAT1, GOLM1, CTSZ, CETN2, PAEP, SETBP1, GNA11, DPT, PHTF2, KRT17, ITPR1, TXNIP, SRGAP2, MAOB, C1QB, CIAO3, MEIS2, HMGCS1, TIMP1, STAG3

Gene set: ZK-811752
